# LRSAM1

Organism: Homo sapiens
Source: CM4AI KOLF21J CRISPRi Gene Perturbation Atlas, Harmonizome

Up-regulated genes (317):
AARS1, ABHD1, ACKR1, ACSM1, ADAMTS15, ADCK5, ADD3, ADH6, ADORA2A, ADRA2C, AGAP2, AGAP3, ALB, ALDH3B1, ALOX15, AMACR, ANGPTL6, ANGPTL7, ANKRD44, ANKRD55, APBB3, APOC1, ARGFX, ARHGAP36, ART3,
ASB2, ATP10B, ATP2B3, AXDND1, BCAN, BTC, BTNL8, C16orf86, C1QL3, C1QTNF7, C2CD4B, C4orf50, CA5A, CAP2, CCDC159, CCDC22, CCDC28A, CCL25, CCNA1, CCR6, CD19, CD27, CD36, CD37, CD48,
CD86, CD96, CDC42EP5, CDHR4, CDNF, CER1, CERKL, CHD5, CHRNG, CIMAP1D, CISH, CLUL1, CMC1, COL20A1, COL6A5, COL8A1, COL9A2, COX7B, CSF1, CSGALNACT1, CSPP1, CTXND2, CXCL17, CXCR5, CYP26A1,
CYSLTR1, DBI, DDX54, DERA, DIO1, DNAAF19, DOK2, DORIP1, DRC3, DSC2, DUSP18, EGFL6, EIF3J, ELAVL4, EMC9, ERFE, ERICH6, ESR1, F10, F13A1, FANCI, FGF10, FGF8, FLRT1, FMO3,
FOSB, FREM2, GABRA2, GAP43, GDF6, GDPD4, GET4, GJA4, GJA5, GJA9, GLYAT, GNA15, GNAT3, GOLGA8N, GPR150, GPR20, GRM5, GTF2A1L, HADH, HCLS1, HEMK2, HLA-C, HLA-DMB, HNRNPH3, HOGA1,
HORMAD2, HPCAL4, HPSE, HSD17B2, HSPA13, IFNAR2, IL11RA, JAK2, JAKMIP1, JMJD1C, KBTBD12, KCNA3, KCNA5, KCNH3, KCNMB1, KIAA0319, KLB, KLF11, KLK7, LAIR1, LEF1, LHX6, LHX8, LOC122539214, LOXL4,
LPIN3, LPXN, LRRC45, LRRTM2, LY6G6D, MAP3K9, MAS1, MCCD1, MEGF10-DT, MGAT3, MIOS, MLLT3, MMP25, MPC1, MRPL14, MRPS16, MSX1, MSX2, MTHFD1, MTRFR, NCKIPSD, NCR1, NDUFA12, NDUFAF4, NEURL2,
NID2, NLRC4, NLRP10, NMUR2, NPIPA2, NPIPB15, NPIPB2, NR4A2, OR2F1, OTOF, OVOL1, OVOL3, P2RX1, P2RX6, PANO1, PAQR3, PCDH15, PCDHAC1, PCDHB12, PDCL2, PDZD9, PGPEP1, PHACTR3, PIH1D2, PKDREJ,
PLD6, PLEK2, PLGLB1, PMF1, PMP22, PON3, POPDC1, PPP1R9B, PRL, PRMT7, PRPH2, PRRG2, PRRT1, PRSS53, PSMA4, PSMA8, PTPRO, RAB4A, RAI14, RAMACL, RAPSN, RASGRP3, RASSF1, RBM24, REM2,
REP15, RHOU, RMP24, RNASE1, RPN2, RTCA, RTP4, SAMD10, SAMD5, SCARA5, SCGB3A1, SCN5A, SDSL, SERP1, SERPINB4, SERTAD1, SERTAD2, SEZ6L, SGSH, SHC4, SHD, SHISA4, SIGLEC9, SLC12A1, SLC22A8,
SLC30A4, SLC35H1, SLC45A1, SLC46A2, SLC49A3, SLC51B, SLITRK3, SMIM24, SMPDL3A, SMTNL2, SNCB, SNORC, SOD2, SPACDR, SPATA9, SPHKAP, SPMIP8, STING1, TASP1, TBX15, TCEAL1, TEKT3, TIGIT, TK1, TMEM175,
TMEM213, TMEM217, TMEM86A, TMPRSS5, TNFSF4, TNNC1, TNS1, TPM2, TRANK1, TRIL, TRIT1, TSGA10IP, TSSK4, TTC6, TUBA3E, UBE2M, UBE2QL1, UGT1A8, UNC119, UTP23, VAX2, VILL, VLDLR, VXN, YIPF7,
ZBED6, ZBTB42, ZFP36, ZMYND15, ZNF16, ZNF230, ZNF25, ZNF296, ZNF547, ZNF585B, ZNF597, ZNF814, ZNF830, ZNF837, ZNF846, ZNF852, ZPLD1
